Organism: Homo sapiens
Source: Enrichr library LINCS L1000 Chem Pert
Set type: genes differentially expressed after treatment with a drug or compound
Resource: https://clue.io/

Up-regulated or higher (21):
- ANKRA2 (ankyrin repeat family A member 2)
- TFAP2A (transcription factor AP-2 alpha)
- PRDM2 (PR/SET domain 2)
- BAHCC1 (BAH domain and coiled-coil containing 1)
- PRPF18 (pre-mRNA processing factor 18)
- DSP (desmoplakin)
- AKT1 (AKT serine/threonine kinase 1)
- AIMP2 (aminoacyl tRNA synthetase complex interacting multifunctional protein 2)
- ELK4 (ETS transcription factor ELK4)
- USF2 (upstream transcription factor 2, c-fos interacting)
- CDKN2D (cyclin dependent kinase inhibitor 2D)
- OGT (O-linked N-acetylglucosamine (GlcNAc) transferase)
- ADO (2-aminoethanethiol dioxygenase)
- CST6 (cystatin E/M)
- CNPY2 (canopy FGF signaling regulator 2)
- CD40 (CD40 molecule)
- BMP7 (bone morphogenetic protein 7)
- AK2 (adenylate kinase 2)
- H3C11 (H3 clustered histone 11)
- SH3BP5 (SH3 domain binding protein 5)
- DCAF6 (DDB1 and CUL4 associated factor 6)

Down-regulated or lower (16):
CLEC4A CDK1 DDR1 LINC00574 SMNDC1 MOG ARHGEF6 CAPN9 P2RY13 HK1 ATP6V0A1 AKR1C1 ADCY9 CALM1 DTX2 GNAT1

Gene list: CPC006 HCC515 24H-sb 216763-10.0
